Epoxomicin
Homo sapiens, Harmonizome dataset DeepCoverMOA Drug Mechanisms of Action

A tripeptide consisting of an Ile-Ile-Thr-NH2 sequence N-substituted on the threonamide amidic nitrogen with a (2S)-4-methyl-1-[(2R)-2-methyloxiran-2-yl]-1-oxopentan-2-yl group and with acetyl and methyl groups on the nitrogen of the isoleucine residue distal to the threonamide; a naturally occurring selective proteasome inhibitor with anti-inflammatory activity. (Chemical Entities of Biological Interest Ontology, CHEBI_42265)

Link: https://pubchem.ncbi.nlm.nih.gov/compound/11226684
Set type: drug perturbation
Association: gene-small molecule associations by differential expression of gene following small molecule perturbation
Measurement: protein expression by mass spectrometry

High expression (100):
DEDD2, ZFAND2A, OSGIN1, PPP1R15A, PLK2, IER5, XBP1, HKDC1, STC2, AZIN1, SERPINE1, NFE2L2, TRIB3, MIDN, RND3, CHAC1, ATF3, DDIT4, IER2, SESN2, JUN, HIF1A, PIM1, NFE2L1, MYC,
SYTL3, ETS1, CREB3L2, HERPUD1, LRRC58, AEN, CDC6, PIM3, GEM, HSPA6, BHLHE40, CLU, MDM2, MARCHF7, F10, DUSP5, MAGEA6, IP6K2, TRIB1, AKR1C2, CCND3, TNFRSF10D, LAMB3, IFRD1, ABHD4,
DNAJB9, AKIRIN2, MCL1, BRF2, MORC4, BAHCC1, SNAI1, HMOX1, HMGCR, DUSP6, ETS2, KLHL21, MORF4L2, AMOTL2, HAPSTR1, MAGEA12, HIPK1, ZFAND5, TNFAIP1, CDT1, TENT5A, ELL2, ENC1, PCGF1, ABHD2,
STK17A, IFFO2, TNFRSF10B, ODC1, ZNF451, HPD, TUFT1, BLZF1, CHRNA5, BAG3, PTOV1, ADM, CCND1, CPA4, HIPK3, DAPK2, TNKS, RASSF1, RNF187, LAMC2, OSER1, CLK1, TRIM35, SREBF1, E2F7

Low expression (99):
- MT2A (metallothionein 2A)
- SDC1 (syndecan 1)
- MDK (midkine)
- SDC4 (syndecan 4)
- MT1E (metallothionein 1E)
- PROCR (protein C receptor)
- TIMM8B (translocase of inner mitochondrial membrane 8 homolog B)
- GLG1 (golgi glycoprotein 1)
- HMGN4 (high mobility group nucleosomal binding domain 4)
- RTN4R (reticulon 4 receptor)
- MT1F (metallothionein 1F)
- FAU (FAU ubiquitin like and ribosomal protein S30 fusion)
- ZNF428 (zinc finger protein 428)
- ZNF22 (zinc finger protein 22)
- DNAJC15 (DnaJ heat shock protein family (Hsp40) member C15)
- PTMA (prothymosin alpha)
- DGCR2 (DiGeorge syndrome critical region gene 2)
- MIEN1 (migration and invasion enhancer 1)
- ADGRL1 (adhesion G protein-coupled receptor L1)
- ERVMER34-1 (endogenous retrovirus group MER34 member 1, envelope)
- ATXN7L3B (ataxin 7 like 3B)
- ABCA13 (ATP binding cassette subfamily A member 13)
- MT1X (metallothionein 1X)
- DERPC (DERPC proline and glycine rich nuclear protein)
- DNAH5 (dynein axonemal heavy chain 5)
- NLRC3 (NLR family CARD domain containing 3)
- SIRT3 (sirtuin 3)
- MT1L (metallothionein 1L (pseudogene))
- DGKQ (diacylglycerol kinase theta)
- ASIC1 (acid sensing ion channel subunit 1)
- NCBP2AS2 (NCBP2 antisense 2 (head to head))
- AOC1 (amine oxidase copper containing 1)
- CHST14 (carbohydrate sulfotransferase 14)
- THAP3 (THAP domain containing 3)
- FDX1 (ferredoxin 1)
- SPINT1 (serine peptidase inhibitor, Kunitz type 1)
- POFUT2 (protein O-fucosyltransferase 2)
- FGD1 (FYVE, RhoGEF and PH domain containing 1)
- FAM3C (FAM3 metabolism regulating signaling molecule C)
- COA5 (cytochrome c oxidase assembly factor 5)
- CHCHD2P9 (coiled-coil-helix-coiled-coil-helix domain containing 2 pseudogene 9)
- GALNT11 (polypeptide N-acetylgalactosaminyltransferase 11)
- ZNF185 (zinc finger protein 185 with LIM domain)
- MTERF3 (mitochondrial transcription termination factor 3)
- ONECUT3 (one cut homeobox 3)
- SORT1 (sortilin 1)
- ISYNA1 (inositol-3-phosphate synthase 1)
- MRPL34 (mitochondrial ribosomal protein L34)
- LGALS3BP (galectin 3 binding protein)
- SLC25A28 (solute carrier family 25 member 28)
- PSMG4 (proteasome assembly chaperone 4)
- RAB37 (RAB37, member RAS oncogene family)
- ADAT2 (adenosine deaminase tRNA specific 2)
- DENND2D (DENN domain containing 2D)
- SMIM12 (small integral membrane protein 12)
- SDHAF4 (succinate dehydrogenase complex assembly factor 4)
- SERPINC1 (serpin family C member 1)
- SDHAF3 (succinate dehydrogenase complex assembly factor 3)
- AKAP11 (A-kinase anchoring protein 11)
- PNKD (PNKD metallo-beta-lactamase domain containing)
- HNRNPA1 (heterogeneous nuclear ribonucleoprotein A1)
- RWDD1 (RWD domain containing 1)
- PCBD2 (pterin-4 alpha-carbinolamine dehydratase 2)
- ADAM22 (ADAM metallopeptidase domain 22)
- TUSC2 (tumor suppressor 2, mitochondrial calcium regulator)
- TMEM231 (transmembrane protein 231)
- MAN1B1 (mannosidase alpha class 1B member 1)
- ABHD18 (abhydrolase domain containing 18)
- NEU1 (neuraminidase 1)
- FXN (frataxin)
- HMGN2 (high mobility group nucleosomal binding domain 2)
- GPC1 (glypican 1)
- SORL1 (sortilin related receptor 1)
- PCMTD1 (protein-L-isoaspartate (D-aspartate) O-methyltransferase domain containing 1)
- H1-0 (H1.0 linker histone)
- RCN2 (reticulocalbin 2)
- CRIP1 (cysteine rich protein 1)
- ANTKMT (adenine nucleotide translocase lysine methyltransferase)
- SEMA4D (semaphorin 4D)
- ZNF175 (zinc finger protein 175)
- RTL8C (retrotransposon Gag like 8C)
- MAN1A1 (mannosidase alpha class 1A member 1)
- CHST12 (carbohydrate sulfotransferase 12)
- TMEM165 (transmembrane protein 165)
- NUTF2 (nuclear transport factor 2)
- SF1 (splicing factor 1)
- CR2 (complement C3d receptor 2)
- HMGN1 (high mobility group nucleosome binding domain 1)
- HNRNPU (heterogeneous nuclear ribonucleoprotein U)
- CACHD1 (cache domain containing 1)
- GPC4 (glypican 4)
- C15orf61 (chromosome 15 open reading frame 61)
- ZNRF1 (zinc and ring finger 1)
- FAM162A (family with sequence similarity 162 member A)
- TCOF1 (treacle ribosome biogenesis factor 1)
- CTSB (cathepsin B)
- MSRB2 (methionine sulfoxide reductase B2)
- CLNS1A (chloride nucleotide-sensitive channel 1A)
- ARL2BP (ARF like GTPase 2 binding protein)
